Fumonisin-B1
Homo sapiens, Enrichr library LINCS L1000 Chem Pert Consensus Sigs

Set type: genes differentially expressed after treatment with a drug or compound
Resource: https://maayanlab.cloud/sigcom-lincs/#/Download

Up-regulated or higher (246):
ACTB ACTC1 ACTN4 ADK ALDH3B2 ALDOA ALG8 ANAPC15 ANP32E APOBEC3B ARG1 ARHGDIA ARHGDIB ARHGEF12 ASF1B ASPM ATAD2 AURKA AURKB BCLAF1 BIRC5 BOP1 BSG BUB1 C4BPB
CA2 CALB1 CALML5 CALR CAP2 CAPN2 CAV1 CCNA2 CCNB1 CCNB2 CCND1 CCND3 CCNE2 CCNF CDA CDC20 CDC25A CDCA3 CDCA4 CDCA8 CDK1 CEACAM1 CENPE CENPF CENPU
CEP55 CGA CKAP2 CKB CKS2 CLIC3 CLTB CNOT3 COX16 CPS1 CRABP2 CTPS1 CXCL9 CYTL1 DAG1 DBF4 DBP DDX39A DEPDC1 DIO1 DKK1 DLGAP5 DLX2 DNAJC9 EBNA1BP2
EIF5A EIF5B ELAVL1 EPB41L4B EPS8L2 EZH2 FABP1 FEN1 FGFBP1 FKBP11 FST FUS FXYD5 GAL GATA2 GBP1 GINS2 GNAS GRB14 GRWD1 GSPT1 GTSE1 HACD1 HBD HJURP
HMGB2 HMMR HNRNPD HSPA14 ID2 ID3 IDH2 IFIT1 IFITM1 IFITM2 IFITM3 IFRD2 IGLL1 JPT1 KHSRP KIF11 KIF15 KIF18B KIF20A KIF22 KIF23 KIF4A KIFC1 KLK10 KLK11
KPNA2 KRT1 KRT14 KRT7 LDHA LGALS3BP LGR4 LIG1 LMNB1 LMNB2 LRRN3 LTF LYPD3 MAD2L1 MAN1C1 MAPK13 MAPKAP1 MCM10 MCM3 MCM4 MCM6 METRN MKI67 MRPL15 MRPS16
MYBL2 MZB1 NAT1 NCAPG NCAPH NDC80 NEK2 NELL2 NES NOL11 NOP16 NT5DC2 NUDT15 NUP62 NUSAP1 P2RY2 PAICS PAK1 PAK4 PBK PCLAF PDSS1 PEG10 PHLDA2 PIMREG
PLK1 POLE2 PON3 POSTN POU2AF1 PPIF PPP1R14B PPP2R1A PRC1 PRDX2 PRMT1 PTGER3 PTTG1 PUF60 RAB5C RASA1 RNASEH2A RRM1 RRM2 RTN2 RUVBL2 S100A7 SDC1 SELENOP SF3A2
SF3B4 SHCBP1 SKP2 SLAMF7 SLC16A2 SLC39A4 SLIT2 SMC1A SMCO4 SNRNP70 SPAG5 SPDL1 SPTAN1 SRM SRSF1 SRSF7 SST SUB1 SUCLA2 SUPV3L1 SUV39H1 TACC3 TAF9B TCF3 TFRC
TGFB1 TK1 TMEM259 TMPO TNC TNNT1 TOP2A TPM4 TPX2 TRIP13 TUBB TUBB3 TUBB4B TYMS UBAP2L UBE2C UBE2S VPS72 VRK1 VSNL1 ZWINT

Down-regulated or lower (244):
ABCG1, ABHD4, ACAP2, ADIRF, AGR2, AHCYL1, AHR, AKR1C1, AKR1C2, AKR1C3, ALDH1A1, ALDH3A1, AMACR, APLP2, APOD, ARG2, ARHGEF2, ARMCX1, ASAH1, ASNS, ATF3, ATP2B1, BCL2A1, BCL2L13, BEX1,
BNIP3L, BTG1, C1QTNF3, C1R, C1S, CACNA2D2, CAST, CBLB, CCNG2, CD163, CD55, CDKN1A, CEACAM5, CEBPD, CFD, CHIC2, CMTM6, CNIH1, COBL, COLEC12, COMT, CREB5, CRISPLD2, CRTAC1, CST1,
CST3, CSTA, CXCL8, CYB5A, DAAM1, DCLK1, DCN, DDIT3, DDIT4, DEPP1, DNAJA3, DNAJC12, DSTN, DUSP4, DUSP5, EDNRA, EIF1AY, ELOVL5, EPS8, ETV5, F13A1, FABP4, FGFR1, FGR, FKBP4,
FOXO3, FRY, FTH1, FZD10, G6PD, GABARAPL1, GADD45A, GALC, GALNT12, GAS7, GCLM, GDF15, GEM, GFPT2, GNG11, GOLPH3L, GREB1, GULP1, HBB, HBP1, HEBP1, HERPUD1, HMGCS1, HMOX1, HTATIP2,
IDH1, IFNGR1, IFT27, IGFBP2, IL1R1, IL1R2, ISG20, JAG1, KDM5D, KLHL24, KYNU, LAMP2, LARP6, LDLRAD4, LETMD1, LGR5, LHFPL2, LONP2, MAGEB2, MAOA, MAOB, MAP1LC3B, MDK, MGP, MLPH,
MME, MMP11, MMP7, MSMB, MSMO1, MT1M, MTHFD2, MUC4, MXI1, NAMPT, NBL1, NCALD, NFIL3, NMRK1, NPC1, NPIPB3, NPTX2, NTRK2, NUPR1, OPN3, OSER1, PAN2, PAPSS2, PDGFRL, PELI2,
PHGDH, PIR, PITPNC1, PKD2, PLA1A, PLCB1, PLEKHA5, PMM1, PMP22, PNRC1, PPFIBP1, PPIE, PPP1R3C, PRAME, PRKAR2B, PROM1, PRUNE2, PSAP, PTPRD, PTPRE, PTPRM, QPCT, QSOX1, RAB9A, RAMP1,
RASSF2, RBCK1, RDH11, RNASE1, RPS4Y1, RPS6KA2, SAT1, SCD, SCGB2A1, SCNN1A, SCPEP1, SEL1L3, SESN1, SFRP4, SFTPA2, SH3BGRL, SH3BP5, SLC16A4, SLC1A1, SLC26A2, SLC30A1, SLC35E3, SLC38A6, SLC48A1, SLC7A11,
SLC7A8, SMOX, SPARCL1, SPOCK1, SPON2, SPRED2, SQSTM1, SRGN, SRPX, SSPN, STC1, STEAP1, SYBU, SYT1, SYT17, TBC1D8, TFF3, TFPI, TFPI2, TGFA, TNFAIP6, TNFSF4, TRIB3, TSC22D1, TSC22D3,
TSPAN7, TSPYL5, TUBA1A, TXNRD1, TYROBP, UCHL1, UFD1, UPP1, VGLL4, VLDLR, WDR19, WIF1, WSB1, YPEL5, ZBTB16, ZBTB20, ZDHHC11, ZNF12, ZNF652
